CPC012 VCAP 24H-BRD-K86472598-10.0
Homo sapiens, Enrichr library LINCS L1000 Chem Pert

Set type: genes differentially expressed after treatment with a drug or compound
Resource: https://clue.io/

Up-regulated or higher (139):
- A4GALT (alpha 1,4-galactosyltransferase (P1PK blood group))
- AASS (aminoadipate-semialdehyde synthase)
- ABCA1 (ATP binding cassette subfamily A member 1)
- ACOX1 (acyl-CoA oxidase 1)
- ADCYAP1 (adenylate cyclase activating polypeptide 1)
- AHSA1 (activator of HSP90 ATPase activity 1)
- AK2 (adenylate kinase 2)
- ALDOB (aldolase, fructose-bisphosphate B)
- AMT (aminomethyltransferase)
- AMZ2 (archaelysin family metallopeptidase 2)
- ANKRA2 (ankyrin repeat family A member 2)
- ANKRD12 (ankyrin repeat domain 12)
- ANP32A (acidic nuclear phosphoprotein 32 family member A)
- AP1M2 (adaptor related protein complex 1 subunit mu 2)
- APEH (acylaminoacyl-peptide hydrolase)
- APOE (apolipoprotein E)
- APPBP2 (amyloid beta precursor protein binding protein 2)
- ARHGEF2 (Rho/Rac guanine nucleotide exchange factor 2)
- ARHGEF3 (Rho guanine nucleotide exchange factor 3)
- ARPC2 (actin related protein 2/3 complex subunit 2)
- ASB4 (ankyrin repeat and SOCS box containing 4)
- ASF1A (anti-silencing function 1A histone chaperone)
- ASPH (aspartate beta-hydroxylase)
- ATAD2 (ATPase family AAA domain containing 2)
- ATXN10 (ataxin 10)
- ATXN2L (ataxin 2 like)
- B9D2 (B9 domain containing 2)
- BAG4 (BAG cochaperone 4)
- BCAN (brevican)
- BGN (biglycan)
- BMP7 (bone morphogenetic protein 7)
- BNC2 (basonuclin zinc finger protein 2)
- BUB1 (BUB1 mitotic checkpoint serine/threonine kinase)
- CACFD1 (calcium channel flower domain containing 1)
- CACNB2 (calcium voltage-gated channel auxiliary subunit beta 2)
- CAPN10 (calpain 10)
- CAPZA2 (capping actin protein of muscle Z-line subunit alpha 2)
- CASKIN2 (CASK interacting protein 2)
- CCDC144A (coiled-coil domain containing 144A)
- CCDC25 (coiled-coil domain containing 25)
- CCDC6 (coiled-coil domain containing 6)
- CD81 (CD81 molecule)
- CDH10 (cadherin 10)
- CDH15 (cadherin 15)
- CDHR1 (cadherin related family member 1)
- CENPC (centromere protein C)
- CEP72 (centrosomal protein 72)
- CEP97 (centrosomal protein 97)
- CFH (complement factor H)
- CHRM5 (cholinergic receptor muscarinic 5)
- CLEC16A (C-type lectin domain containing 16A)
- CLN3 (CLN3 lysosomal/endosomal transmembrane protein, battenin)
- CNMD (chondromodulin)
- COL11A2 (collagen type XI alpha 2 chain)
- CRAT (carnitine O-acetyltransferase)
- CREB3L1 (cAMP responsive element binding protein 3 like 1)
- CYP4F11 (cytochrome P450 family 4 subfamily F member 11)
- DBH (dopamine beta-hydroxylase)
- DCLK1 (doublecortin like kinase 1)
- DDX18 (DEAD-box helicase 18)
- DERA (deoxyribose-phosphate aldolase)
- DNAI2 (dynein axonemal intermediate chain 2)
- DOCK6 (dedicator of cytokinesis 6)
- DTX3 (deltex E3 ubiquitin ligase 3)
- DVL1 (dishevelled segment polarity protein 1)
- DYNC1LI1 (dynein cytoplasmic 1 light intermediate chain 1)
- ECI2 (enoyl-CoA delta isomerase 2)
- EDEM3 (ER degradation enhancing alpha-mannosidase like protein 3)
- EHD2 (EH domain containing 2)
- EP300 (EP300 lysine acetyltransferase)
- EPS15 (epidermal growth factor receptor pathway substrate 15)
- ERG (ETS transcription factor ERG)
- ERGIC3 (ERGIC and golgi 3)
- ERLIN1 (ER lipid raft associated 1)
- FAM53C (family with sequence similarity 53 member C)
- FOXG1 (forkhead box G1)
- GAPDH (glyceraldehyde-3-phosphate dehydrogenase)
- GLI2 (GLI family zinc finger 2)
- GPAA1 (glycosylphosphatidylinositol anchor attachment 1)
- GUF1 (GTP binding elongation factor GUF1)
- HBB (hemoglobin subunit beta)
- HCG4B (HLA complex group 4B)
- HDC (histidine decarboxylase)
- HEBP1 (heme binding protein 1)
- HEMK1 (HemK methyltransferase 1, mitochondrial release factors N(5)-glutamine)
- HIP1R (huntingtin interacting protein 1 related)
- HLF (HLF transcription factor, PAR bZIP family member)
- HLTF (helicase like transcription factor)
- HNF4G (hepatocyte nuclear factor 4 gamma)
- HNRNPA3 (heterogeneous nuclear ribonucleoprotein A3)
- HSPG2 (heparan sulfate proteoglycan 2)
- HSPH1 (heat shock protein family H (Hsp110) member 1)
- HUS1 (HUS1 checkpoint clamp component)
- IQGAP1 (IQ motif containing GTPase activating protein 1)
- ITGA2B (integrin subunit alpha 2b)
- ITGA5 (integrin subunit alpha 5)
- ITGB5 (integrin subunit beta 5)
- JUN (Jun proto-oncogene, AP-1 transcription factor subunit)
- KBTBD2 (kelch repeat and BTB domain containing 2)
- KCNA6 (potassium voltage-gated channel subfamily A member 6)
- KLF9 (KLF transcription factor 9)
- KRT12 (keratin 12)
- LOC389906
- LOXL1 (lysyl oxidase like 1)
- LOXL2 (lysyl oxidase like 2)
- LSM14A (LSM14A mRNA processing body assembly factor)
- LYRM1 (LYR motif containing 1)
- MELK (maternal embryonic leucine zipper kinase)
- NALF2 (NALCN channel auxiliary factor 2)
- NOX4 (NADPH oxidase 4)
- NPM3 (nucleophosmin/nucleoplasmin 3)
- NR0B2 (nuclear receptor subfamily 0 group B member 2)
- OARD1 (O-acyl-ADP-ribose deacylase 1)
- PKP3 (plakophilin 3)
- PMM2 (phosphomannomutase 2)
- POLD4 (DNA polymerase delta 4, accessory subunit)
- PTK2B (protein tyrosine kinase 2 beta)
- PTPN22 (protein tyrosine phosphatase non-receptor type 22)
- RABL6 (RAB, member RAS oncogene family like 6)
- RNMT (RNA guanine-7 methyltransferase)
- SH3BP5 (SH3 domain binding protein 5)
- SLC35F6 (solute carrier family 35 member F6)
- SMC1A (structural maintenance of chromosomes 1A)
- SOX11 (SRY-box transcription factor 11)
- SPACA9 (sperm acrosome associated 9)
- ST8SIA3 (ST8 alpha-N-acetyl-neuraminide alpha-2,8-sialyltransferase 3)
- STK10 (serine/threonine kinase 10)
- STK25 (serine/threonine kinase 25)
- SYNGR3 (synaptogyrin 3)
- TAOK2 (TAO kinase 2)
- TMEM258 (transmembrane protein 258)
- TNFRSF11B (TNF receptor superfamily member 11b)
- TOMM70 (translocase of outer mitochondrial membrane 70)
- TP53 (tumor protein p53)
- TPI1 (triosephosphate isomerase 1)
- UBQLN2 (ubiquilin 2)
- XPNPEP2 (X-prolyl aminopeptidase 2)
- YIPF1 (Yip1 domain family member 1)
- ZNF586 (zinc finger protein 586)

Down-regulated or lower (124):
- ABCD1 (ATP binding cassette subfamily D member 1)
- ACSL3 (acyl-CoA synthetase long chain family member 3)
- ACSL5 (acyl-CoA synthetase long chain family member 5)
- ACTB (actin beta)
- ADAR (adenosine deaminase RNA specific)
- ADORA3 (adenosine A3 receptor)
- ADPRM (ADP-ribose/CDP-alcohol diphosphatase, manganese dependent)
- AFF1 (ALF transcription elongation factor 1)
- AMD1 (adenosylmethionine decarboxylase 1)
- ANAPC5 (anaphase promoting complex subunit 5)
- ANGEL1 (angel homolog 1)
- ANGPTL4 (angiopoietin like 4)
- ANK2 (ankyrin 2)
- ANXA2P3 (annexin A2 pseudogene 3)
- APAF1 (apoptotic peptidase activating factor 1)
- APC (APC regulator of Wnt signaling pathway)
- ARFIP1 (ARF interacting protein 1)
- ARHGEF7 (Rho guanine nucleotide exchange factor 7)
- ART3 (ADP-ribosyltransferase 3 (inactive))
- ASGR2 (asialoglycoprotein receptor 2)
- ATP6V0A2 (ATPase H+ transporting V0 subunit a2)
- ATP6V1D (ATPase H+ transporting V1 subunit D)
- BCAT1 (branched chain amino acid transaminase 1)
- C2CD2 (C2 calcium dependent domain containing 2)
- CACNG1 (calcium voltage-gated channel auxiliary subunit gamma 1)
- CACNG2 (calcium voltage-gated channel auxiliary subunit gamma 2)
- CAPN2 (calpain 2)
- CAPN6 (calpain 6)
- CBFA2T2 (CBFA2/RUNX1 partner transcriptional co-repressor 2)
- CBLB (Cbl proto-oncogene B)
- CCDC30 (coiled-coil domain containing 30)
- CD14 (CD14 molecule)
- CD164 (CD164 molecule)
- CD3E (CD3 epsilon subunit of T-cell receptor complex)
- CD4 (CD4 molecule)
- CDC25A (cell division cycle 25A)
- CDC27 (cell division cycle 27)
- CDK2 (cyclin dependent kinase 2)
- CETN3 (centrin 3)
- CHCHD7 (coiled-coil-helix-coiled-coil-helix domain containing 7)
- CHD1 (chromodomain helicase DNA binding protein 1)
- CHL1 (cell adhesion molecule L1 like)
- CLIC4 (CLIC family member 4)
- CMA1 (chymase 1)
- CNOT4 (CCR4-NOT transcription complex subunit 4)
- COL6A1 (collagen type VI alpha 1 chain)
- COPB2 (coat protein complex I subunit beta 2)
- CPOX (coproporphyrinogen oxidase)
- CTDSPL (CTD small phosphatase like)
- CYP1A1 (cytochrome P450 family 1 subfamily A member 1)
- DBP (D-box binding PAR bZIP transcription factor)
- DCTN1 (dynactin subunit 1)
- DDO (D-aspartate oxidase)
- DDR2 (discoidin domain receptor tyrosine kinase 2)
- DECR2 (2,4-dienoyl-CoA reductase 2)
- DEPP1 (DEPP autophagy regulator 1)
- DIAPH1 (diaphanous related formin 1)
- DICER1 (dicer 1, ribonuclease III)
- DOCK9 (dedicator of cytokinesis 9)
- DRD3 (dopamine receptor D3)
- DSC3 (desmocollin 3)
- DUSP3 (dual specificity phosphatase 3)
- DYRK4 (dual specificity tyrosine phosphorylation regulated kinase 4)
- EIF3G (eukaryotic translation initiation factor 3 subunit G)
- ERBB2 (erb-b2 receptor tyrosine kinase 2)
- FBN1 (fibrillin 1)
- FBN2 (fibrillin 2)
- FBXO11 (F-box protein 11)
- FERMT2 (FERM domain containing kindlin 2)
- FN3K (fructosamine 3 kinase)
- FOLR1 (folate receptor alpha)
- FUT9 (fucosyltransferase 9)
- FXR1 (FMR1 autosomal homolog 1)
- GABBR2 (gamma-aminobutyric acid type B receptor subunit 2)
- GABRG2 (gamma-aminobutyric acid type A receptor subunit gamma2)
- GABRR2 (gamma-aminobutyric acid type A receptor subunit rho2)
- GALR3 (galanin receptor 3)
- GMFB (glia maturation factor beta)
- GNG5 (G protein subunit gamma 5)
- GOLPH3L (golgi phosphoprotein 3 like)
- GPER1 (G protein-coupled estrogen receptor 1)
- GPR161 (G protein-coupled receptor 161)
- H2BC5 (H2B clustered histone 5)
- HAUS6 (HAUS augmin like complex subunit 6)
- ID2 (inhibitor of DNA binding 2)
- IFRD2 (interferon related developmental regulator 2)
- IFT122 (intraflagellar transport 122)
- IGFALS (insulin like growth factor binding protein acid labile subunit)
- IKBKB (inhibitor of nuclear factor kappa B kinase subunit beta)
- IL1R1 (interleukin 1 receptor type 1)
- ILRUN (inflammation and lipid regulator with UBA-like and NBR1-like domains)
- INTS3 (integrator complex subunit 3)
- IRF5 (interferon regulatory factor 5)
- JADE2 (jade family PHD finger 2)
- KARS1 (lysyl-tRNA synthetase 1)
- KAZN (kazrin, periplakin interacting protein)
- KCNK15 (potassium two pore domain channel subfamily K member 15)
- KCNQ1 (potassium voltage-gated channel subfamily Q member 1)
- KIF22 (kinesin family member 22)
- KIFBP (kinesin family binding protein)
- KIR2DS5 (killer cell immunoglobulin like receptor, two Ig domains and short cytoplasmic tail 5)
- KYAT3 (kynurenine aminotransferase 3)
- LSR (lipolysis stimulated lipoprotein receptor)
- MIR9-1HG (MIR9-1 host gene)
- MTCL1 (microtubule crosslinking factor 1)
- MYL9 (myosin light chain 9)
- NOTCH1 (notch receptor 1)
- NR2E3 (nuclear receptor subfamily 2 group E member 3)
- NRG1 (neuregulin 1)
- PIK3R3 (phosphoinositide-3-kinase regulatory subunit 3)
- PIP4K2B (phosphatidylinositol-5-phosphate 4-kinase type 2 beta)
- PPP1CA (protein phosphatase 1 catalytic subunit alpha)
- PSME1 (proteasome activator subunit 1)
- PTK2 (protein tyrosine kinase 2)
- RRP8 (ribosomal RNA processing 8)
- SEC63 (SEC63 protein translocation regulator)
- SMNDC1 (survival motor neuron domain containing 1)
- SNCA (synuclein alpha)
- SUGCT (succinyl-CoA:glutarate-CoA transferase)
- TIMM17B (translocase of inner mitochondrial membrane 17B)
- TRAM2 (translocation associated membrane protein 2)
- TRAPPC6A (trafficking protein particle complex subunit 6A)
- YRDC (yrdC N6-threonylcarbamoyltransferase domain containing)
- ZMYM2 (zinc finger MYM-type containing 2)
